# CPD002 PC3 24H-irinotecan hydrochloride trihydrate-10.0

Organism: Homo sapiens
Source: Enrichr library LINCS L1000 Chem Pert
Set type: genes differentially expressed after treatment with a drug or compound
Resource: https://clue.io/

Up-regulated or higher (43):
ADCY2, APOC4, APOE, ARHGAP33, ASGR2, CFLAR, COL8A2, DDX49, DPT, EPS8, FAM13B, FAM234B, IL16, IPO9, JPT2, KCND3, LIMCH1, LOC100499177, MAPRE3, MSX1, NOS3, NPBWR2, NPEPL1, NPR2, NPRL3,
NR2F6, NR4A1, NUBP2, PDE4DIP, PHKB, PIGH, PKLR, PMP22, RAB11FIP2, REEP4, RPA1, RREB1, SLC27A3, SOX11, TAF4, TCP10L3, WNT7A, WSB2

Down-regulated or lower (86):
- ACAA2 (acetyl-CoA acyltransferase 2)
- ACSBG1 (acyl-CoA synthetase bubblegum family member 1)
- ADCY9 (adenylate cyclase 9)
- AKAP13 (A-kinase anchoring protein 13)
- ALDH4A1 (aldehyde dehydrogenase 4 family member A1)
- ALMS1 (ALMS1 centrosome and basal body associated protein)
- ANK1 (ankyrin 1)
- ANKRD12 (ankyrin repeat domain 12)
- AP1M2 (adaptor related protein complex 1 subunit mu 2)
- ARHGAP35 (Rho GTPase activating protein 35)
- ARHGEF40 (Rho guanine nucleotide exchange factor 40)
- ASF1A (anti-silencing function 1A histone chaperone)
- ASMT (acetylserotonin O-methyltransferase)
- ATF5 (activating transcription factor 5)
- ATG9A (autophagy related 9A)
- BBS4 (Bardet-Biedl syndrome 4)
- BCL7C (BAF chromatin remodeling complex subunit BCL7C)
- BIRC3 (baculoviral IAP repeat containing 3)
- CACNB1 (calcium voltage-gated channel auxiliary subunit beta 1)
- CAPN6 (calpain 6)
- CAPNS1 (calpain small subunit 1)
- CAPRIN1 (cell cycle associated protein 1)
- CCZ1 (CCZ1 vacuolar protein trafficking and biogenesis associated)
- CD47 (CD47 molecule)
- CD81 (CD81 molecule)
- CENPC (centromere protein C)
- CENPE (centromere protein E)
- CHD8 (chromodomain helicase DNA binding protein 8)
- CHN2 (chimerin 2)
- CHRNG (cholinergic receptor nicotinic gamma subunit)
- CLEC1B (C-type lectin domain family 1 member B)
- CLN3 (CLN3 lysosomal/endosomal transmembrane protein, battenin)
- CLU (clusterin)
- CNOT7 (CCR4-NOT transcription complex subunit 7)
- COPZ1 (coat protein complex I subunit zeta 1)
- CREB1 (cAMP responsive element binding protein 1)
- CREB3L1 (cAMP responsive element binding protein 3 like 1)
- CROCCP3 (CROCC pseudogene 3)
- CYP4A11 (cytochrome P450 family 4 subfamily A member 11)
- DAXX (death domain associated protein)
- DENR (density regulated re-initiation and release factor)
- DLX5 (distal-less homeobox 5)
- DNAJC22 (DnaJ heat shock protein family (Hsp40) member C22)
- EEF1D (eukaryotic translation elongation factor 1 delta)
- EI24 (EI24 autophagy associated transmembrane protein)
- EID1 (EP300 interacting inhibitor of differentiation 1)
- EML3 (EMAP like 3)
- EP300 (EP300 lysine acetyltransferase)
- ETF1 (eukaryotic translation termination factor 1)
- EYA2 (EYA transcriptional coactivator and phosphatase 2)
- FBXO11 (F-box protein 11)
- FCER2 (Fc epsilon receptor II)
- FERMT2 (FERM domain containing kindlin 2)
- FFAR2 (free fatty acid receptor 2)
- FHL1 (four and a half LIM domains 1)
- FTSJ1 (FtsJ RNA 2'-O-methyltransferase 1)
- GFI1B (growth factor independent 1B transcriptional repressor)
- GRIN1 (glutamate ionotropic receptor NMDA type subunit 1)
- HFE (homeostatic iron regulator)
- HLTF (helicase like transcription factor)
- HMOX1 (heme oxygenase 1)
- HNRNPH2 (heterogeneous nuclear ribonucleoprotein H2)
- HSD17B12 (hydroxysteroid 17-beta dehydrogenase 12)
- HSP90B1 (heat shock protein 90 beta family member 1)
- IKBKB (inhibitor of nuclear factor kappa B kinase subunit beta)
- ILK (integrin linked kinase)
- INTS3 (integrator complex subunit 3)
- ITGA8 (integrin subunit alpha 8)
- KYAT3 (kynurenine aminotransferase 3)
- MAP2K2 (mitogen-activated protein kinase kinase 2)
- NCR3 (natural cytotoxicity triggering receptor 3)
- NOL3 (nucleolar protein 3)
- NPRL2 (NPR2 like, GATOR1 complex subunit)
- NPRL3 (NPR3 like, GATOR1 complex subunit)
- OXCT1 (3-oxoacid CoA-transferase 1)
- P4HA2 (prolyl 4-hydroxylase subunit alpha 2)
- PIK3R3 (phosphoinositide-3-kinase regulatory subunit 3)
- PIN1 (peptidylprolyl cis/trans isomerase, NIMA-interacting 1)
- PLK1 (polo like kinase 1)
- PRDX6 (peroxiredoxin 6)
- PRUNE1 (prune exopolyphosphatase 1)
- RASGRF1 (Ras protein specific guanine nucleotide releasing factor 1)
- RUVBL1 (RuvB like AAA ATPase 1)
- SLC5A6 (solute carrier family 5 member 6)
- STAT5B (signal transducer and activator of transcription 5B)
- TBX10 (T-box transcription factor 10)
